Organism: Homo sapiens
Source: Harmonizome dataset Carcinogenome Chemical Perturbation Carcinogenicity Signatures
Set type: small molecule perturbation
Association: gene-small molecule perturbation associations by differential expression of gene following small molecule perturbation
Measurement: gene expression by L1000 assay

Increased expression (29):
- CDPF1 (cysteine rich DPF motif domain containing 1)
- GPER1 (G protein-coupled estrogen receptor 1)
- C2CD2 (C2 calcium dependent domain containing 2)
- TIAM1 (TIAM Rac1 associated GEF 1)
- ASCC3 (activating signal cointegrator 1 complex subunit 3)
- P4HTM (prolyl 4-hydroxylase, transmembrane)
- RRS1 (regulator of ribosome synthesis 1)
- INPP1 (inositol polyphosphate-1-phosphatase)
- KIFBP (kinesin family binding protein)
- IDE (insulin degrading enzyme)
- LCN2 (lipocalin 2)
- STIMATE (STIM activating enhancer)
- LPAR2 (lysophosphatidic acid receptor 2)
- NR3C1 (nuclear receptor subfamily 3 group C member 1)
- NR1H2 (nuclear receptor subfamily 1 group H member 2)
- CNPY3 (canopy FGF signaling regulator 3)
- LAGE3 (L antigen family member 3)
- CHMP6 (charged multivesicular body protein 6)
- MAPKAPK5 (MAPK activated protein kinase 5)
- INPP4B (inositol polyphosphate-4-phosphatase type II B)
- CCP110 (centriolar coiled-coil protein 110)
- FPGS (folylpolyglutamate synthase)
- CASP2 (caspase 2)
- MYLK (myosin light chain kinase)
- NCAPG2 (non-SMC condensin II complex subunit G2)
- MAP7 (microtubule associated protein 7)
- TUBB6 (tubulin beta 6 class V)
- ACOT9 (acyl-CoA thioesterase 9)
- IER3 (immediate early response 3)

Decreased expression (26):
HERPUD1, ST6GALNAC2, FGFR4, TLR4, CCNB2, CSK, CCDC86, TCTN1, HSD17B11, CDC20, ADI1, FASTKD5, ID2, SLC7A5, PEG10, TM9SF3, DNM1L, GNAS, FBXL12, RNF167, ACAA1, DDIT4, BIRC2, DUSP11, APBB1IP,
ANKRD46

Gene set: CRCGN009_HEPG2_24H:O22
2-[(1,1,2,2-tetrachloroethyl)sulfanyl]-3a,4,7,7a-tetrahydro-1h-isoindole-1,3(2h)-dione 2.6 um perturbation at 24 h in HEPG2 (Carcinogenome)
